Organism: Homo sapiens
Source: BioGRID ORCS
Library: Brunello (human) (CRISPRn, knockout, Cas9)
Format: Pool, positive selection
Genes scored: 19049
Analysis: MaGeCK
Hit criterion: Score.3 (FDR) < 0.05
Study: Patil A (2019), PMID 31300418

Hits (3):
- CRBN (cereblon): MaGeCK Score 1.48e-17
- UBE2G1 (ubiquitin conjugating enzyme E2 G1): MaGeCK Score 8.71e-11
- CUL4B (cullin 4B): MaGeCK Score 1.55e-07

Screen: Increased drug resistance in BC-3, Pomalidomide 1.0 µM
Phenotypic readout: cell proliferation|The authors performed positive selection screens to identify Cereblon modulating agent (CM) effectors, genes whose inactivation confers resistance to LEN, POM, or CC-122 in PEL cells.
Cells: BC-3 (Primary Effusion Lymphoma Cell Line)
Setup: Drug Exposure, 21 Days, Pomalidomide 1.0 µM
Phenotype: response to chemicals
